CPC009 HEPG2 6H-BRD-K75477256-10.0
Homo sapiens, Enrichr library LINCS L1000 Chem Pert

Set type: genes differentially expressed after treatment with a drug or compound
Resource: https://clue.io/

Up-regulated or higher (72):
ABCA5, ACSBG1, ADAM17, ADAMTS7, ADCY2, AGPAT1, AKR1B1, APBA1, AQP1, ASMTL, ATP11A, ATP2C1, BCLAF1, CACNG4, CACNG5, CALU, CARMIL1, CCDC59, CCL18, CDC40, CEP76, CHD8, CHKB, CLEC4M, COCH,
COQ8A, CTRL, CYLD, DKK3, DNASE2, DYRK2, ESR1, FAM149B1, FAM153A, FGF5, FLJ42627, GPC4, GRM5, H4C4, HIGD2A, HNF4G, HNRNPAB, HTR5A, INF2, JPT2, KIF5C, KIRREL1, LAP3, MRPL11, NALF1,
NOSIP, NPAS2, NR0B1, NR0B2, OR7A5, PDE4DIP, PLCE1, PMS2P3, RAC2, REX1BD, RNGTT, SH3BP5, SLC14A2, SLC27A3, SLC5A6, SMNDC1, TBC1D1, TCERG1, TCF12, UTP14A, VIPAS39, XPO7

Down-regulated or lower (83):
- RAB11FIP2 (RAB11 family interacting protein 2)
- COL8A1 (collagen type VIII alpha 1 chain)
- ZRSR2 (zinc finger CCCH-type, RNA binding motif and serine/arginine rich 2)
- FOXO4 (forkhead box O4)
- EPAS1 (endothelial PAS domain protein 1)
- CASP6 (caspase 6)
- SLC22A1 (solute carrier family 22 member 1)
- NR2E3 (nuclear receptor subfamily 2 group E member 3)
- RGS5 (regulator of G protein signaling 5)
- SLC30A10 (solute carrier family 30 member 10)
- SSTR3 (somatostatin receptor 3)
- GINS2 (GINS complex subunit 2)
- KLHL20 (kelch like family member 20)
- CENPC (centromere protein C)
- ADD3 (adducin 3)
- EIF5A (eukaryotic translation initiation factor 5A)
- ZPBP (zona pellucida binding protein)
- ABCC6 (ATP binding cassette subfamily C member 6)
- API5 (apoptosis inhibitor 5)
- ZNF93 (zinc finger protein 93)
- RNASEH2A (ribonuclease H2 subunit A)
- B4GALT7 (beta-1,4-galactosyltransferase 7)
- KIF14 (kinesin family member 14)
- PODXL (podocalyxin like)
- BHMT2 (betaine--homocysteine S-methyltransferase 2)
- ZNF84 (zinc finger protein 84)
- ANKLE2 (ankyrin repeat and LEM domain containing 2)
- GAR1 (GAR1 ribonucleoprotein)
- CASP10 (caspase 10)
- SLC3A2 (solute carrier family 3 member 2)
- ZNF839 (zinc finger protein 839)
- DHRS2 (dehydrogenase/reductase 2)
- CPOX (coproporphyrinogen oxidase)
- PLXNA1 (plexin A1)
- SERPINB3 (serpin family B member 3)
- PLP1 (proteolipid protein 1)
- CREBBP (CREB binding lysine acetyltransferase)
- H2AC8 (H2A clustered histone 8)
- DSCR4 (Down syndrome critical region 4)
- POLR1HASP (POLR1H antisense, pseudogene)
- DNAJC4 (DnaJ heat shock protein family (Hsp40) member C4)
- CLEC7A (C-type lectin domain containing 7A)
- SPINK2 (serine peptidase inhibitor Kazal type 2)
- PLSCR2 (phospholipid scramblase 2)
- RFPL2 (ret finger protein like 2)
- CCHCR1 (coiled-coil alpha-helical rod protein 1)
- WASHC4 (WASH complex subunit 4)
- ABR (ABR activator of RhoGEF and GTPase)
- PRB1 (proline rich protein BstNI subfamily 1)
- SIKE1 (suppressor of IKBKE 1)
- RPL18 (ribosomal protein L18)
- SRPK3 (SRSF protein kinase 3)
- ZP2 (zona pellucida glycoprotein 2)
- ARHGAP32 (Rho GTPase activating protein 32)
- FAM174B (family with sequence similarity 174 member B)
- PVR (PVR cell adhesion molecule)
- COX7A2 (cytochrome c oxidase subunit 7A2)
- ARTN (artemin)
- DPYD (dihydropyrimidine dehydrogenase)
- PFKL (phosphofructokinase, liver type)
- ARHGAP12 (Rho GTPase activating protein 12)
- CUL4B (cullin 4B)
- PLS3 (plastin 3)
- COX7B (cytochrome c oxidase subunit 7B)
- CD68 (CD68 molecule)
- HMBS (hydroxymethylbilane synthase)
- DDR1 (discoidin domain receptor tyrosine kinase 1)
- AOX1 (aldehyde oxidase 1)
- IL1B (interleukin 1 beta)
- ARFRP1 (ARF related protein 1)
- PPP1R14B (protein phosphatase 1 regulatory inhibitor subunit 14B)
- PVALB (parvalbumin)
- DDX19A (DEAD-box helicase 19A)
- OLFML2B (olfactomedin like 2B)
- ZNHIT1 (zinc finger HIT-type containing 1)
- PUM2 (pumilio RNA binding family member 2)
- NMT1 (N-myristoyltransferase 1)
- PKLR (pyruvate kinase L/R)
- SLC38A6 (solute carrier family 38 member 6)
- NRP1 (neuropilin 1)
- PLXDC1 (plexin domain containing 1)
- RETREG2 (reticulophagy regulator family member 2)
- EML3 (EMAP like 3)
